# GSE205550,GSE205552 2 V 3 DOXORUBICIN MOUSE

Organism: Mus musculus
Source: Enrichr library RummaGEO DrugPerturbations 2025
Set type: genes differentially expressed after treatment with a drug or compound
Resource: https://rummageo.com/

Up-regulated or higher (578):
6430548M08Rik, Aars1, Aarsd1, Abcf2, Abcg2, Abhd17a, Acp4, Adam2, Adamts4, Adamts8, Adarb2, Adgrf5, Adh7, Adora2b, Aen, Ak2, Ak9, Akap12, Akirin1, Akr1b1, Alox5ap, Aloxe3, Amotl2, Ankrd31, Ankrd45,
Anxa10, Areg, Arhgap1, Arhgdib, Armc3, Arpc5l, Art3, Asb18, Asf1b, Atic, Atp13a1, Atp5mc1, Atp5mc3, Atp5mg, Atp6v0a2, Atp6v0b, Atp6v0c, Atrip, Atrn, B2m, Bank1, Bbln, Bcl2l15, Bcl6, Bfar,
Bid, Bola3, Bub3, Bysl, Cadm2, Calr, Camk1d, Ccdc117, Ccdc137, Ccdc177, Ccdc186, Ccdc40, Ccdc86, Ccl2, Ccl20, Ccnd3, Ccne2, Cd40, Cd93, Cdc42ep3, Cdc6, Cdh13, Cdh17, Cdk1, Cdkn1a,
Cdr2, Cdt1, Cebpd, Cebpg, Cenpa, Cenpu, Cenpw, Cep43, Cfap44, Cfap46, Cfap54, Cfap91, Cfap92, Cflar, Cftr, Chac1, Chchd4, Chpt1, Chrna1, Cipc, Cisd1, Clec5a, Clgn, Cltb, Clu,
Cntd1, Col10a1, Col14a1, Cops8, Coq10b, Coq5, Cox14, Cox4i1, Cox5b, Cox6a1, Cox7a2, Cox8a, Cpeb2, Cpeb3, Cpne9, Cpox, Cptp, Csf2, Csf3, Ctsl, Ctsw, Cxcl16, Cxcl9, Cxcr2, Cybb,
Cyria, Dbr1, Ddah1, Ddit3, Ddx21, Ddx24, Ddx25, Ddx51, Dennd5b, Denr, Dhfr, Dnaaf11, Dnah5, Dnaja4, Dnajb11, Dnajc2, Dnajc9, Dnttip2, Dohh, Dpf3, Dph2, Dsg3, Dtl, Dusp5, Dusp8,
Eaf1, Eaf2, Edn1, Eea1, Eef1akmt3, Efcab3, Ehf, Eif1ad, Eif2b1, Eif2b4, Eif2s1, Eif3g, Eif4ebp2, Eif5a, Eif6, Elavl4, Elob, Emc6, Emc7, Eme1, Endod1, Exosc1, Exosc2, Fam171b, Fam185a,
Fastkd3, Fbn1, Fjx1, Fndc7, Fos, Fosl1, Fry, Fsaf1, Fth1, Ftsj3, Gap43, Gart, Gch1, Gcnt1, Gcsh, Gdap1l1, Rgs16, Gen1, Ghitm, Gins3, Gle1, Glrx5, Gltp, Cycs, Gon7,
Got1, Gpn3, Gpr22, Gps1, Gpx1, Grpel2, Gtf2h1, Hadh, Havcr2, Hdac1, Hdhd2, Hecw1, Hecw2, Hells, Helq, Herpud1, Hmgcll1, Hopx, Hsd11b1, Hsp90aa1, Hspa5, Hsph1, Hydin, Ier5, IFI27L2,
Ifrd1, Il13ra2, Il18rap, Il1a, Il33, Il6, Inip, Ints1, Irf7, Itga11, Itgb1bp1, Jag1, Kansl2, Elk1, Klf9, Klrg2, Lactb, Lamtor3, Lcn2, Lepr, Letm1, Lhfpl4, Lhpp, Lin54, LOC728392,
Lox, Loxl3, Lrp1b, Lrrc59, Lrrd1, Lsg1, Lsm1, Lyar, Macir, Mafb, Mak16, Manf, Map7d2, Mars1, Mars2, Mat2a, Max, Mcm10, Mdh2, Med7, Mef2c, Mettl13, Mettl3, Mfap3l, Mfsd2a,
Micos10, Mindy3, Mmd, Mmp13, Mmp9, Mocs2, Mosmo, Mov10l1, Mphosph10, Mpv17l, Mrc1, Mrpl16, Mrps10, Mrps14, Mrps17, Mrps26, Msantd7, Msln, Mthfd2, Myo10, Naa38, Naalad2, Nanos1, Nars1, Nckap5,
Ncoa4, Ndc1, Ndufa1, Ndufab1, Ndufaf4, Ndufb6, Ndufb9, Neto2, Neurl3, Nfkbia, Nfkbib, Nfkbiz, Nhp2, Nif3l1, Nifk, Nip7, Nmd3, Noc3l, Nod2, Nol11, Nol8, Nolc1, Nop10, Nop2, Nop56,
Nop58, Nop9, Nos1ap, Nos2, Nr1i3, Nrg1, Nrk, Nrxn3, Nsl1, Nubp2, Nudt8, Nup85, Nup93, Oaf, Odc1, Orc2, Orc6, Ormdl2, Otp, Otud6b, Pa2g4, Pam16, Papolb, Parm1, Pate4,
Pcdhgc4, Pcna, Pde12, Pde6b, Pde6g, Pdlim1, Pdzrn4, Pea15a, Phlda1, Pigl, Pik3r3, Pin1, Pip5k1a, Pla1a, Plb1, Plcb1, Plce1, Plcl1, Plcxd2, Plekha3, Plekhs1, Plk2, Plk3, Plpbp, Plscr2,
Pmfbp1, Pnma8c, Pno1, Pnp, Poldip2, Rpa2, Polr1f, Polr2g, Pou2f2, Ppa1, Ppm1f, Ppp1ca, Ppp1r14b, Ppp1r2, Ppp1r9b, Prdx1, Prodh2, Prpf4, Prpsap1, Prr3, Psd, Psmb3, Psmb4, Psmb5, Psme3,
Ptcd1, Ptchd1, Ptgdr2, Ptgs2, Ptp4a1, Qtrt2, Rab15, Rad51ap1, Rangap1, Rap1gap2, Rapgef4, Rars1, Rbfa, Rbfox1, Rbm28, Rbm34, Rbm38, Rcl1, Recql, Recql4, Rexo2, Riok2, Riox2, Ripply3, Rmc1,
RNASET2, Rnd1, Rora, Rpa1, Rpgrip1, Rpl24, Rrm2, Rrm2b, Rrp12, Rrp9, Rspo3, Rtbdn, Rwdd1, Rwdd4a, Sacs, Samd15, Samd4b, Samd9l, Sap18, Scg5, Scyl3, Sdcbp2, Sec23b, Selenos, Selp,
Sema3a, Serp1, Serpine2, Sesn2, Setdb2, Sf3b4, Sgcg, Shisa9, Shmt1, Shmt2, Sir2l1, Sla2, Slamf1, Slbp, Slc11a2, Slc16a6, Slc1a2, Slc1a5, Slc20a1, Slc25a25, Slc25a3, Slc25a32, Slc25a33, Slc25a4, Slc25a44,
Slc2a3, Slc35b1, Slc35e1, Slc35f3, Slc39a4, Slc39a8, Slc3a2, Slc5a1, Slco4a1, Slpi, Sod2, Spag17, Spata2, Spef2, Sqstm1, Srm, St8sia3, Stat3, Strap, Stx5a, Sumf2, Surf6, Suv39h2, Sycp1, Sycp2,
Tars1, Tbrg1, Terf2ip, Tex11, Tex15, Tex30, Tfdp1, Tfrc, Thap1, Thap12, Thbs3, Tigar, Timm8a1, Timp1, Tipin, Tm4sf1, Tma7, Tmco1, Tmed5, Tmem102, Tmem115, Tmem119, Tmem120a, Tmem130, Tmem184a,
Tmprss11d, Tmx2, Tnfaip1, Tnfsf15, Tnip1, Tomm22, Tomm6, Tomm70a, Tor3a, Traf4, Traip, Trim6, Trmt6, Tsr1, Tubg1, Txn2, Ube2l6, Umps, Unc13d, Unc80, Uqcc2, Uqcc5, Uqcr10, Uqcr11, Uqcrq,
Usp16, Usp39, Utp4, Vcam1, Vgll3, Vwa2, Wars1, Wdcp, Wdr45b, Wdr77, Wiz, Xaf1, Rad51, YAE1, Ythdf1, Zan, Zar1, Zbtb35, Zc3h12a, Zc3h8, Zdhhc8, Zeb1, Zfp296, Zfp329, Zfp410,
Zfp598, Zfp696, Znhit3

Down-regulated or lower (476):
Abhd14b Acadl Acsl3 Acvr2b Adamts7 Adamtsl3 Adck2 Add2 Adprh Adss1 Afap1l2 Ago1 Ahnak Ahnak2 Akap7 Akap9 Aldoa Aldoc Amotl1 Ank Ank3 Ankhd1 Ankrd37 Anp32b Anxa1
Ap3b1 Arhgap18 Arhgap45 Arhgef19 Arid1b Arid2 Arid4b Asap1 Asap3 Asph Asphd1 Atad2b Atp1a1 Atrx Baz2b Bbs2 Bbx Bcl11a Bend5 Bhlhe41 Bltp1 Bmp7 Bmpr1a Bnip3 Bnip3l
Btbd2 Ca9 Cacnb4 Camk2n1 Cast Ccdc50 Ccng2 Ccni Cd47 Cdk14 Cdk19 Cdkn2c Celf2 Cep112 Cep350 Cetn3 Chd2 Chmp2a Cimip3 Cldn9 Clmn Cnksr3 Cnn3 Col18a1 Col4a5
Col8a1 Commd10 Copg2 Cox20 Cpne8 Cradd Crocc Ctcf Ctnna1 Cyp39a1 Cyp4v3 Cyp51 D5Ertd579e Dbi Dbn1 Dbp Deptor Dhrs3 Dhrs9 Dhx40 Diaph2 Dmpk Dock7 Drc10 Dspp
Dync1i2 Dync2h1 Dyrk1b Echdc3 Eef1a1 Egln3 Eid1 Eif4b Elmo3 Elmod3 Eml6 Eno2 Enox2 Epb41l1 Epb41l2 Epcam Ephb2 Drc3 Erbb2 Erbb3 Ermap Ero1a Espn Etv1 Evc2
Exoc7 Fads1 Faf1 Fam114a1 Fam162a Fam219a Fau Fcho1 Fgfrl1 Fggy Fmn1 Fmnl1 Fmo1 Fndc3a Foxc1 Fstl3 Fto Fubp1 Fundc2 Fut8 Gabbr1 Galk1 Galnt15 Galnt2 Gja1
Glb1 Glb1l Glcci1 Glg1 Gnai2 Gp1bb Gpa33 Gpr146 Gpr75 H1f0 H1f2 H1f4 H1f5 H2ac19 H2ac25 H2ax H3c13 Hebp2 Hgsnat Higd1a Hint3 Hk1 HLA-DMB Hmg20a Hmgcs1
Hnrnpa1 Hnrnpa3 Hnrnpr Hoxa5 Hsp90ab1 Hspa2 Hspa8 Huwe1 Ica1 Idh1 Ift43 Ift74 Igbp1 Igf1r Igf2bp2 Igfbp4 Il18 Impa2 Iqce Irf2bp2 Itpr2 Itpr3 Ivd Jarid2 Elk3
Kdm3a Kdm5b Kdm7a KIAA0040 KIAA0825 KIAA1217 Kif16b Mpp1 Kif3a Kiz Kmt2c Kmt2e Krt13 Krt19 Krt7 Lad1 Lama5 Lamc1 Ldb3 Letm2 Lgr6 Lipc Tbx1 Lmntd2 Lnpep
Lpin1 Lpp Lrba Lrp2bp Lrrc75b Lrrcc1 Lrrfip1 Lrrk1 Ltbp3 Lyl1 Lyst Magi3 Man1c1 Man2a1 Map3k1 Map3k4 Map3k5 Mast4 Matk Mboat1 Mccc2 Megf6 Mettl27 Mgarp Mindy2
Mindy4 Mmp14 Mnd1 Morc4 Mpg Mpnd Mtap Mthfd1l Mtss1 Mxi1 Mycbp2 Myh10 Myh7b Myh9 Myo18a Myo5b Myo6 Myof Nap1l1 Ncor1 Ndrg1 Nectin4 Nedd4 Nek1 Nek3
Nfia Nfib Nfix Nid1 Nid2 Nipbl Nop53 Notch1 Npm1 Nr2c2 Nsmaf Ogfrl1 Oplah Oxct1 P4ha1 Pacs1 Papss1 Pard3 Parp16 Patj Pbrm1 Pbx1 Pcbp2 Pdcd4 Pdk1
Pds5b Pdzd4 Peak1 Per3 Pex11g Pfkl Pfkp Pgk1 Pgm1 Phf14 Pigq Pkn1 Pla2g7 Plcd3 Plch2 Plekhn1 Plod1 Plod2 Pmel Pmepa1 Poc1b Poglut3 Ppl Ppp1r12a Ppp1r9a
Prelid2 Prss8 Ptma Ptms Ptprf Ptprk Qtman R3hcc1 R3hdm2 Rab7b Rabgap1l Rala Rapgef1 Rarg Rarres2 Rbl1 Rbpj Rgs20 Rhobtb1 Rlf Rnf128 Rnf13 Rnf214 Rnf32 Rnpepl1
Rock2 Rorc Rpl13 Rpl13a Rpl14 Rpl17 Rpl18a Rpl23 Rpl27a Rpl28 Rpl37a Rpl5 Rpl6 Rplp2 Rps20 Rps25 Rps6 Rps6ka6 Rsf1 Rsrc1 Rufy2 Rusf1 Sbf2 Scaper Sclt1
Scyl1 Sdr39u1 Serinc5 Sestd1 Setd5 Sfpq Sfr1 Sfxn3 Sh2d3c Shoc2 Siae Sipa1l1 Skap2 Slc10a7 Slc25a13 Slc2a1 Slc2a9 Slc4a8 Slc7a4 Smarca2 Smc4 Smg6 Smtnl2 Sorl1 Spa17
Sparc Spata2l Sptbn2 Sspn Stag2 Stard10 Stard4 Stk39 Strbp Sub1 Supt3 Svil Syne2 Syt17 Tamalin Tbc1d16 Tbca Tcea3 Tceanc Tcf7l1 Tcf7l2 Tenm4 Tfap2a Thbs1 Thoc2
Thsd4 Timm22 Tkt Tle2 Tlk1 Tmem71 Tmie Tnk1 Tnrc18 Top2b Tpi1 Tpm2 Tpm3 Trerf1 Trib2 Trip12 Trps1 Ttc21b Ttc3 Tusc3 Txnip Ube2h Usp11 Usp34 Usp9x
Utrn Vdac1 Vdr Vegfa Vegfb Vim Vps13b Vsir Wdr19 Wdr36 Wdr38 Wdr5b Wdr93 Wls Wnk1 Ypel3 Zbtb8a Zc3h6 Zfp318 Zfp36l2 Zfp704 Zfp775 Zkscan7 Zmiz1 ZNF292
ZNF606

Study: GSE205550, GSE205552
